CRCGN014_HEPG2_24H:I04
Homo sapiens, Harmonizome dataset Carcinogenome Chemical Perturbation Carcinogenicity Signatures

2-oxo-1,1-dipropylhydrazine 21.27 um perturbation at 24 h in HEPG2 (Carcinogenome)

Set type: small molecule perturbation
Association: gene-small molecule perturbation associations by differential expression of gene following small molecule perturbation
Measurement: gene expression by L1000 assay

Increased expression (21):
- NOTCH1 (notch receptor 1)
- MYLK (myosin light chain kinase)
- IKZF1 (IKAROS family zinc finger 1)
- LAGE3 (L antigen family member 3)
- TREM1 (triggering receptor expressed on myeloid cells 1)
- ABCC5 (ATP binding cassette subfamily C member 5)
- P4HTM (prolyl 4-hydroxylase, transmembrane)
- BACE2 (beta-secretase 2)
- ADGRE5 (adhesion G protein-coupled receptor E5)
- LOC122526780 (uncharacterized LOC122526780)
- SOCS2 (suppressor of cytokine signaling 2)
- STK10 (serine/threonine kinase 10)
- NR1H2 (nuclear receptor subfamily 1 group H member 2)
- DYNLT3 (dynein light chain Tctex-type 3)
- PNKP (polynucleotide kinase 3'-phosphatase)
- IKBKE (inhibitor of nuclear factor kappa B kinase subunit epsilon)
- DYRK3 (dual specificity tyrosine phosphorylation regulated kinase 3)
- DIPK1A (divergent protein kinase domain 1A)
- GPER1 (G protein-coupled estrogen receptor 1)
- RPA3 (replication protein A3)
- UBL3 (ubiquitin like 3)

Decreased expression (17):
- NGRN (neugrin, neurite outgrowth associated)
- CNDP2 (carnosine dipeptidase 2)
- DHRS7 (dehydrogenase/reductase 7)
- SLC35F2 (solute carrier family 35 member F2)
- ADI1 (acireductone dioxygenase 1)
- BLVRA (biliverdin reductase A)
- ST6GALNAC2 (ST6 N-acetylgalactosaminide alpha-2,6-sialyltransferase 2)
- TRIB3 (tribbles pseudokinase 3)
- ETS1 (ETS proto-oncogene 1, transcription factor)
- SCAND1 (SCAN domain containing 1)
- HSD17B11 (hydroxysteroid 17-beta dehydrogenase 11)
- ARID5B (AT-rich interaction domain 5B)
- PCNA (proliferating cell nuclear antigen)
- CD320 (CD320 molecule)
- LDHD (lactate dehydrogenase D)
- CTSD (cathepsin D)
- TLR4 (toll like receptor 4)
